Set: PETCM
Species: Homo sapiens
Database: Enrichr library LINCS L1000 Chem Pert Consensus Sigs
Set type: genes differentially expressed after treatment with a drug or compound
Resource: https://maayanlab.cloud/sigcom-lincs/#/Download

Up-regulated or higher (248):
ABLIM1, ACO1, ADAM9, AKR1C1, AKR1C2, AKR1C3, ANKRD27, ANP32E, ANXA3, APOD, ASAP2, ATP11B, AUTS2, AXL, AZU1, BASP1, BLNK, BPI, BPIFA1, CA2, CALB2, CAMP, CARMIL1, CAV2, CCL19,
CCL2, CCL20, CDC25B, CEACAM6, CEACAM8, CELSR1, CFD, CHP1, CKAP4, CLC, CLCA2, CLEC2B, CLTB, CMPK1, COCH, COL1A1, COL5A1, COL6A2, COPS7A, CRKL, CSTA, CTSA, CTSG, CXCL1, CXCL5,
CYBA, CYBB, CYP4B1, DACH1, DCT, DDAH1, DEFA4, DMTF1, EFR3A, EIF5A, ELANE, EPHB2, EPX, EZR, FBLN1, FBN2, FCER1G, FCN1, FGFBP1, FGFR3, FHOD3, FN1, FPGS, FSTL1, FTH1,
FUBP1, FXYD3, FXYD5, GALC, GNE, GNG11, GPRC5A, HIC2, HLA-DQA1, HNRNPH3, IARS2, IKBKE, IKZF1, IL7R, IPO13, ISYNA1, ITGAM, JADE2, JAG1, JCHAIN, KDELR3, KIF18B, KIF20A, KLF5, KLHDC10,
KRT10, KRT13, KRT15, KRT17, KRT19, KRT5, KRT6A, LAMB1, LAMC1, LCN2, LGALS1, LMNB1, LOXL2, LTF, LUM, LYZ, MAOA, MARCKS, MATN2, MBNL2, MEIS2, METRN, MGAM, MMP8, MMP9,
MPO, MS4A1, MS4A3, MSMB, MYBL1, NBEA, NCAPD2, NME4, NMU, NPRL2, NQO1, NTS, NUP50, NUSAP1, NXN, OLFM4, OPN3, ORC1, P3H2, PAK1, PAPSS2, PAX5, PDGFC, PDZK1IP1, PFN2,
PI3, PI4KA, PKP1, PLAC8, PLTP, PLXNA1, PMEL, POU2AF1, PPDPF, PPOX, PPP1R13B, PRAME, PRG2, PRKAR2B, PRPF3, PRSS12, PSIP1, RARRES1, RELB, RGS13, RIN2, RNASE2, RNASE3, RND3, ROBO1,
RSRP1, RXRA, S100A11, S100A12, S100A2, S100A8, S100A9, S100P, SEC23A, SEMA3C, SERPINB2, SERPINB5, SERPINE2, SFN, SFRP1, SH3BGRL, SLC37A4, SLC3A1, SLC5A6, SLC6A14, SLC7A1, SMC4, SNCA, SNX7, SOCS2,
SOX9, SPARC, SPINK4, SPINK5, SPRR1B, SRC, ST6GALNAC2, STAR, STC1, STC2, TACSTD2, TARBP1, TBC1D4, TCL1A, TCN1, TENT5A, TEX10, TFPI2, TGFA, TGFBI, TGM2, TGOLN2, TIMP1, TKTL1, TLE4,
TMEM45A, TNS3, TPM1, TPSAB1, TPSB2, TRAF3, TRIM29, TRPC1, TSPO, TTC3, TYR, TYROBP, TYRP1, UAP1, UGCG, VCAM1, VTCN1, WDR41, WNT4, XYLT1, ZEB2, ZHX2, ZIC1

Down-regulated or lower (245):
GALNT6, ARHGEF3, EFHD1, SELENOP, SCG2, GULP1, LPL, RBP1, HMGCS1, KLF9, ISCU, FGFR1, TSC22D1, KLF6, HSD11B1, IFI27, XBP1, PRKCH, NCALD, ENPP1, TDG, ARPP19, TAC1, IGFBP2, PRUNE2,
TSPAN8, FRMD4B, ACSL5, LMCD1, NUPR1, RCAN2, GMFG, SPRY1, TUBB2B, COBL, CALHM2, MPP1, ZNF165, HLA-F, WT1, CSRP1, BEX4, NAT1, WEE1, MX1, MYL6B, BCAT1, FRY, GREM1, DNAJA3,
NCF2, PTP4A3, KLHL41, DNAJC12, HSD17B6, IFRD2, HSPA8, OLFML2A, AREG, ESR1, FCGR2A, HSPB8, EGR3, GAB2, CAP2, ARPC3, PEG3, ATF5, GAS1, MERTK, RHOC, TRAT1, ANO1, PPP1R15A, MCUR1,
CD99, EXOSC4, RNF10, PDLIM3, SAT1, AKAP8L, NPY1R, FBXL12, CTH, VPS37B, RDH11, ST3GAL5, REEP1, ELP5, GYG1, RPS4Y1, ID4, IDS, HERC5, PDE4DIP, EHF, AZGP1, PLS3, PROX1, PIK3C2B,
TGIF1, MSMO1, ATF3, SH3BGR, TMEM47, GBP2, NPY, HEY2, RRAGC, LYPLA1, KRT18, CHMP1B, YES1, GUCY1A1, ARG2, FHL1, ACSS3, MFAP5, MEOX2, ITM2A, DPP4, CRIP1, DAPK1, DIXDC1, LZTFL1,
RCAN1, CLPX, ZMAT3, SYBU, PPP2R5E, F8, CRK, JAM3, RAB11FIP1, FGF13, AK4, MCOLN1, GPC4, CCDC59, CLIC2, ADAMTS5, JUND, PKIG, CHN1, OGDHL, COQ8A, CMAS, UNG, CIAPIN1, BSDC1,
P2RY14, CPVL, JAM2, CGRRF1, AQP1, COX7A1, GIMAP4, ZNF426, PTN, MPPED2, GCH1, DHRS7, TDO2, PWP1, GPR88, DAAM1, DAXX, ECM1, MXI1, ECI2, SIX1, SIPA1L1, CHN2, LEPROT, YBX3,
TXNIP, RPRD1A, MTHFD1, UBE3B, LAGE3, MYO1B, CXCL10, CHRNA1, EGR2, MYRIP, MSX1, TAP1, PINK1, RANBP9, GPC3, RTP4, SGPP1, FAXDC2, MAP7, DMAC2L, TNFAIP6, SFRP4, ELL2, SLA, SIAH2,
GIMAP6, CHAC1, GLUL, SC5D, AGT, ABHD4, HPGD, SIRT3, SCG5, CDC20, ETS2, ADH5, NLGN4X, MYO5C, INHBB, DKK2, DUSP2, RETREG1, KRT7, COL14A1, CYP2E1, MRPL15, MYCL, SMPX, CHRDL1,
EIF1AY, GAS2, CHI3L1, F13A1, IGF1, PER1, ACKR3, GDE1, TSPYL5, SORD, OLFML2B, CD200, AMACR, KLHL21, ACTB, CYB5R2, CSNK2A2, CXCL14, KDM5D, WDTC1
